Organism: Homo sapiens
Source: Enrichr library LINCS L1000 Chem Pert
Set type: genes differentially expressed after treatment with a drug or compound
Resource: https://clue.io/

Up-regulated or higher (42):
ACSF2, ADAM20, ASMT, ATP2A3, ATP6V0E1, BAHD1, BHLHE40, BRD4, CASP10, CD4, CDHR1, CELF2, CNOT4, CREB1, CTNNA1, CTSL, CUL9, DIAPH1, DPT, DYNC1LI2, EHD2, ERLIN1, FFAR2, FUS, FZD9,
GAPDH, GAS2, GUCY1B2, ITSN2, KLHL20, KRT31, LARP1, MAPKAPK3, MAPKBP1, OSGIN1, PLP2, POU5F1P4, TFPI, TNFRSF4, ZNF821, ZNF83, ZNF862

Down-regulated or lower (49):
- AAGAB (alpha and gamma adaptin binding protein)
- ADAMTS7 (ADAM metallopeptidase with thrombospondin type 1 motif 7)
- ALDH6A1 (aldehyde dehydrogenase 6 family member A1)
- ALOX5AP (arachidonate 5-lipoxygenase activating protein)
- APPBP2 (amyloid beta precursor protein binding protein 2)
- ASB8 (ankyrin repeat and SOCS box containing 8)
- AVIL (advillin)
- CALU (calumenin)
- CCL5 (C-C motif chemokine ligand 5)
- CEP85 (centrosomal protein 85)
- CERS4 (ceramide synthase 4)
- CIZ1 (CDKN1A interacting zinc finger protein 1)
- CLEC7A (C-type lectin domain containing 7A)
- CLTA (clathrin light chain A)
- CREBBP (CREB binding lysine acetyltransferase)
- CROCCP3 (CROCC pseudogene 3)
- CSF2RA (colony stimulating factor 2 receptor subunit alpha)
- DDX11 (DEAD/H-box helicase 11)
- DDX31 (DEAD-box helicase 31)
- DLD (dihydrolipoamide dehydrogenase)
- DNAAF2 (dynein axonemal assembly factor 2)
- EHMT1 (euchromatic histone lysine methyltransferase 1)
- EIF2B3 (eukaryotic translation initiation factor 2B subunit gamma)
- ERG28 (ergosterol biosynthesis 28 homolog)
- ETF1 (eukaryotic translation termination factor 1)
- GCLC (glutamate-cysteine ligase catalytic subunit)
- HSPG2 (heparan sulfate proteoglycan 2)
- HUNK (hormonally up-regulated Neu-associated kinase)
- HUS1 (HUS1 checkpoint clamp component)
- IDH3G (isocitrate dehydrogenase (NAD(+)) 3 non-catalytic subunit gamma)
- IGHA1 (immunoglobulin heavy constant alpha 1)
- JPT2 (Jupiter microtubule associated homolog 2)
- MTCL1 (microtubule crosslinking factor 1)
- NOX4 (NADPH oxidase 4)
- NPRL3 (NPR3 like, GATOR1 complex subunit)
- NR0B1 (nuclear receptor subfamily 0 group B member 1)
- ODR4 (odr-4 GPCR localization factor homolog)
- PEBP1 (phosphatidylethanolamine binding protein 1)
- PGAM1 (phosphoglycerate mutase 1)
- PIERCE1 (piercer of microtubule wall 1)
- PMS2P5 (PMS1 homolog 2, mismatch repair system component pseudogene 5)
- POU4F3 (POU class 4 homeobox 3)
- PPP1R7 (protein phosphatase 1 regulatory subunit 7)
- RAB3GAP2 (RAB3 GTPase activating non-catalytic protein subunit 2)
- RENBP (renin binding protein)
- RPL23AP7 (ribosomal protein L23a pseudogene 7)
- TAF1A (TATA-box binding protein associated factor, RNA polymerase I subunit A)
- WASHC3 (WASH complex subunit 3)
- ZNF10 (zinc finger protein 10)

Gene list: CPC005 A375 24H-phenamil-10.0
